# Talc_NCI-H23

Organism: Homo sapiens
Source: Harmonizome dataset Tahoe Therapeutics Tahoe 100M Perturbation Atlas
Set type: drug perturbation
Association: gene-drug perturbation associations by differential expression of gene following drug perturbation
Measurement: gene expression by RNA-seq

Talc perturbation in NCI-H23 cell line (Tahoe Therapeutics)

Increased expression (100):
AKAP12, PCBP2, TPM3, COPA, CSDE1, P4HB, CCNL1, RPL3, NPM1, BCLAF1, HDGF, ERRFI1, H1-0, RAB7A, STC1, NOP58, LOC102724023, MCL1, SETD5, SET, RPL4, FTH1, RPS2, HSP90AB1, HERC4,
PUM2, CSNK1A1, BNIP3L, TFG, JMJD1C, TOP2A, PPIG, JUN, WDR43, NOTCH2, WASF2, RPS7, ZCCHC7, RAD51B, RBM39, HLA-A, POLR2A, EHBP1, RPS12, GOLGA4, KDM2A, HELZ, RBM26, ADAR, OSBPL8,
UBA6, KTN1, SEC31A, FXR1, MSN, SENP6, TLN1, PLS3, NCKAP1, SRP54, ACTR3, KLF7, GNAI3, KHDC4, TRA2A, VARS1, TMEM39A, EIF4B, SRSF4, PCBP1, ZFP36L1, BIRC6, SBNO1, SBF2, CRY1,
KMT5B, NBPF15, HNRNPC, RICTOR, ACBD3, SEC24A, RPS3, PRKRIP1, RBM25, RSRC2, DIAPH1, GOSR1, VMP1, EIF2A, PPP2R2A, PTPRF, MORF4L2, ZNF292, WDR35, TAF1D, SPRED2, DENND4A, EIF2AK3, MLF1, PER1

Decreased expression (100):
TFPI2, TMSB10, HNRNPA2B1, RPL35A, GAPDH, RPS21, MYL12B, RPLP1, RPL38, DDX5, CALM2, RPLP0, TPT1, GRAMD1B, RPLP2, ATP1B3, RPS15, HSP90AA1, HNRNPU, RPS4X, TM4SF1, YWHAB, CAVIN1, RPL31, RPS13,
RPS24, RPS29, RPL26, RPL34, ZFAND3, RPL23, CCT6A, RPL19, YBX3, RPL5, ATP5F1E, EGR1, MED13L, SLC2A3, RPS23, DNAJA1, RPL8, RPS10, MT2A, VDAC1, RPS8, MDGA2, RAN, WWOX, RRM2,
IER3, EIF4A1, TXNRD1, SPIDR, DEK, PKM, CCND1, RPL36A, FUS, NHS, RPL32, RPS27A, RPL17-C18orf32, TPI1, GLO1, HLA-B, IGF2BP3, LRPPRC, RPL28, RIMS2, ZBTB20, HNRNPH1, TBCA, SMYD3, RPL37,
RPS16, S100A6, EIF5B, CDK12, H3-3B, AEBP2, TEAD1, DST, UBB, ZNF217, HNRNPK, G3BP1, RPS20, DNAH14, KRT18, NF1, SEPTIN7, RPS19, AAK1, RPL11, XPO1, TUBB, FARS2, KDM3A, HMGB1
